PFKM
Homo sapiens, CM4AI KOLF21J CRISPRi Gene Perturbation Atlas, Harmonizome

Up-regulated genes (217):
AQP3, ESX1, ARL16, ANKIB1, PGC, OR1R1, POLR1B, UXS1, NPY2R, FGR, OCM, TMEM14B, RSPRY1, SLC30A10, CEND1, ROR2, SFRP2, SF3B3, ARID3C, ZNF512B, ARHGEF19, TNFSF13, TBC1D3L, KLK6, RNPC3,
HMX3, LBR, GCC2, HERC3, CRYBB3, CXCL1, DPEP2, SCN8A, CIMIP6, SAG, CCDC47, MTBP, SFTPB, QRICH1, PRICKLE1, UGT2B7, PLA2G4D, GPR142, TRIM29, TSPAN19, TMEM176B, CATSPERT, SP9, BDP1, CFAP276,
H2BC1, CSMD2, UPK3B, HTR4, MS4A18, TRIM16, GAGE12F, C3orf18, JAML, CHSY1, FOLR1, COG1, NANOS3, FIMP1, C7orf57, C3orf80, SLC25A41, FER1L6, LOXL4, THEM5, MAGEA11, MOV10L1, MTMR7, LRIT2, NPIPB9,
FANCA, PGRMC2, PIK3R6, KNG1, SYNGR4, GRAP, HES3, NKX2-4, FCGR2B, OXER1, CGB7, CCDC154, CYP2C8, OTUD5, ESPNL, C1QL4, NPPA, F7, MBOAT4, PTGDR2, MSX1, EGFLAM, MAPT, SPRR2F, INSRR,
NRIP1, TNMD, TEX26, MAS1, RPEL1, CDKN2A, VCX3B, WFDC11, LGALS2, ZNF184, E2F2, CHRND, KLRC1, SCGN, CCR8, LRR1, MMD2, FGF4, CIROP, REN, GPR12, SNRNP70, GYS2, SLITRK1, SH2D1B,
HUS1B, GATA4, COX7A1, FLOT1, DLL4, COX6A2, C7, COL27A1, DEFB1, ALX4, NOC3L, FHDC1, SORD, CBY2, VIT, FNDC9, C11orf97, RDH14, PDE7B, CSNK2A3, MS4A12, CFAP74, CCDC9B, ALDH1A1, CDON,
ADGRE3, LGR5, PCK1, SUN3, TTC29, SARDH, SLC4A5, CSF3R, BTNL8, CACNA1C, MX1, ACP4, ZNF726, ARSH, GLOD5, RSPH10B, TEX29, RASAL3, CIMIP5, RGCC, LY6K, EMP1, DLX2, PPP2R5A, SPATA25,
MYZAP, AMN, TTLL5, GOLGA8K, ZMYND10, EBI3, MYH13, KCNA1, RFX6, SRGAP2, GMNC, UMOD, HPR, NRROS, MEOX1, KLK7, SHISA8, AVPR1B, MUC1, MYADML2, B4GALT7, LHX2, B3GALT2, SLC9A5, ATG4A,
PREX1, NLRP3, SLC60A1, CD226, PRR15L, CCDC87, SULT6B1, C8orf74, PNLIPRP1, SLC37A2, TENT5D, IRX4, VSTM1, C2orf66, CAPN9, SLC25A45, KCNS1
